# Auranofin_Hs 766T

Organism: Homo sapiens
Source: Harmonizome dataset Tahoe Therapeutics Tahoe 100M Perturbation Atlas
Set type: drug perturbation
Association: gene-drug perturbation associations by differential expression of gene following drug perturbation
Measurement: gene expression by RNA-seq

Auranofin perturbation in Hs 766T cell line (Tahoe Therapeutics)

Increased expression (100):
HSP90AA1, PTMA, NAMPT, FLNB, CLU, SQLE, GPRC5A, HSP90AB1, B2M, ESYT2, GOLGA4, ARL6IP1, HSPH1, IGF2, HSPD1, TMSB4X, ANXA2, MEF2A, ITCH, SCD, HSP90B1, KRT17, KDM3A, GAPDH, EIF1,
TMSB10, CAVIN1, SRP54, ENO1, PGK1, MINDY2, EPHA2, GARS1, NDRG1, OGA, EZR, NPM1, DPM1, LDHA, TAX1BP1, TMEM41B, EMP1, YBX3, PTP4A2, CD44, KTN1, LMAN1, PDK3, NPEPPS, DLG1,
IRF2BP2, YBX1, ARRDC3, KRT6A, PPFIBP1, TOP2A, KMT2E, COPB1, LMNA, BNIP3L, TAGLN2, ALDH3A1, TNFRSF10D, RBPJ, RPL12, ANLN, KDM6A, TMF1, CD99, POLR2A, PTPN1, ARFGEF2, DSTN, KLF7, ANKRD33B,
PTGES3, LOC112694756, DHRS3, GNAS, HSPA1A, EEF2, COPA, SERPINE1, RAB22A, YWHAZ, PRRC2C, SF3B2, SEC31A, BHLHE40, FOSL1, HLA-A, CALU, CUL4B, MARCHF6, BCL2L1, SLC25A37, TXNRD1, NUCKS1, TMEM165, RPL36A

Decreased expression (100):
IL1RAPL1 CD55 DPYD LMO7 INTS6 PDE4D PDLIM5 KCNMA1 SLC35F3 PALM2AKAP2 SULF1 HIVEP3 MTSS1 TIMP3 ALCAM SULF2 HMGA2 MECOM RIGI HERC4 EFNA5 EXT1 MACF1 ADAMTS6 PALLD
PRSS23 RABGAP1L RAD51B ANO1 ZSWIM6 SMYD3 GBE1 FOXP1 RASAL2 UTRN AHNAK CDK6 EIF4G3 DDX60L GRB10 RAI14 CSMD2 SOX5 ST3GAL6 DGKH FUT8 EXOC4 PLEC N4BP2L2 DOK5
KLF12 TENM4 HSPG2 PLS3 ACTN4 PSD3 KLF5 BRIP1 KIAA1671 ABI3BP DDX60 THSD4 MAP4K4 DOCK9 AKAP13 MTAP FAF1 LPP INPP4B TNS3 RNF217 MAML2 EGFR FRMD4B TTC28
SLCO1B3-SLCO1B7 MT1E ZEB1 HIVEP1 PTK2 SAMD9 HDAC9 TRIP12 ARHGEF28 SVIL FOXO1 DST TJP1 DENND1A TBC1D8 MBOAT2 OGDH WDFY2 CRACDL IMMP2L ASAP2 CDK17 SEMA5A ARHGEF7 VTI1A
